Organism: Homo sapiens
Source: Enrichr library Table Mining of CRISPR Studies
Set type: hits from tables of published CRISPR screens

Genes (19):
ATF7IP, BCL2L14, BORCS5, CDKN1B, CLEC1B, LRRC23, PIK3C2G, PRB4, PRH2, PZP, RBP5, SCNN1A, SLCO1B1, SLCO1B3, SLCO1C1, TAPBPL, TAS2R19, TAS2R31, VAMP1

Gene set: Vaast wgs sgs chromosome variants, PMC4485409 (Table1)
Study: PMC4485409
